CPC006 HT29 6H-bms-754807-10.0
Homo sapiens, Enrichr library LINCS L1000 Chem Pert

Set type: genes differentially expressed after treatment with a drug or compound
Resource: https://clue.io/

Up-regulated or higher (45):
ADGRL4, ADH5, AGK, ALOX5AP, ANKMY1, APBB2, APOC4, ARFGEF1, ARTN, ASGR2, ATF2, ATP2C1, BCL6, BIRC2, BRCA2, C2CD5, CACNG5, CALD1, CALU, CAPN10, CASKIN2, CASP10, CCNA2, CLEC4A, EBP,
EDA, ERG, ERLIN1, FOSL2, GNAI2, GPER1, GTF2H3, HECA, HFE, HIGD1B, IDUA, MFSD1, PKP3, RAP1GAP, SOX11, SPAG7, ST3GAL6, TP53, TSKU, VAV3

Down-regulated or lower (28):
ABHD2, ACAA1, AGFG2, AIP, ALX3, APBA2, ATP6V1D, AURKA, B4GALT4, COBLL1, CPNE6, DPP6, DTNA, EED, FIRRM, FKSG49, GRAMD4, GRIA3, HAVCR1, IL16, MACF1, NAXD, NIPSNAP2, PARM1, RBKS,
RGS10, TAFAZZIN, TNIP1
